# BCHE

Organism: Homo sapiens
Source: Harmonizome dataset LINCS L1000 CMAP CRISPR Knockout Consensus Signatures
Set type: gene perturbation
Association: gene-gene associations by differential expression of gene A following perturbation of gene B
Measurement: gene expression by L1000 assay

butyrylcholinesterase. Mutant alleles at the BCHE locus are responsible for suxamethonium sensitivity. Homozygous persons sustain prolonged apnea after administration of the muscle relaxant suxamethonium in connection with surgical anesthesia. The activity of pseudocholinesterase in the serum is low and its substrate behavior is atypical. In the absence of the relaxant, the homozygote is at no known disadvantage. [provided by RefSeq, Jul 2008] (NCBI Entrez Gene Database, 590)

Increased expression (249):
RNASE1, TIMM22, FASN, TPSAB1, PROM1, NFATC3, VTCN1, TSPAN12, NOTCH1, ENC1, RTN3, GAS1, PTK2B, DGKZ, GNA11, RTN2, IDH2, CCND1, KAZN, PRG2, CAMKK2, PRKAR2B, IRX5, EML3, EFNB2,
CDC20, NPM3, TNNT1, PDPK1, NSMF, INSIG1, RAPSN, AKR7A2, CRABP2, ADAM9, SLC4A2, KRAS, PHACTR2, HS2ST1, DDAH1, DEFA4, AZU1, PRRC2A, CILP, SLC37A4, CHI3L1, CDH11, EPHX1, COMP, TEX30,
AKR7A3, DDX39A, ISYNA1, LMNB2, SLIT2, MACROD1, PILRB, CPSF4, DNMT1, TECR, BMP4, MEIS2, SLC38A1, CAMP, DCXR, EMP3, ABCB6, FAM3C, CRISP3, PAXIP1, DNAJB14, PCP4, TUBGCP3, TMT1A, TK1,
ARMCX1, TARDBP, CENPT, LYN, STK25, ITGB3BP, YKT6, NELFB, SFRP4, FST, CLDN3, CCDC92, RPA3, ABCA2, IPO9, CRYM, LTBP2, SMAD7, WASL, PDGFRA, GUCY1B1, NPR3, GSTM3, SLC75A1, THOC6,
EFHD1, NEAT1, NR2F2, ELANE, CRIP2, MT1E, CLC, IMPA2, LEPR, ZBTB18, S100A9, GATA2, ZBTB7A, HMGB3, CLEC3B, ZZEF1, SMTN, ASRGL1, PTMS, CPSF1, IGFBP5, NRGN, LSS, BLTP2, DPP4,
DCAF15, SPIN1, BTBD2, CUEDC1, PSRC1, ADGRF5, ELN, ADCY9, THAP12, SIX1, ITGA2B, GPSM2, NFAT5, TYMS, SCAF4, WSB1, CCND2, NADK, DBF4, DACH1, ANAPC2, HOXC10, CEACAM8, HAUS3, SGSM2,
HERC2, NAA40, ANKRD27, NINJ2, LRP8, MRPL12, MCM7, XYLT1, CREB1, H2AZ1, GRAMD4, SIX2, SHB, TGFB1, RCAN2, ARHGEF9, HS3ST1, CTNND1, RXRA, TIMP3, NR2F1, S100A8, POLR2D, SMYD3, ARID1A,
DPYD, LRRC17, DNAJA3, CCNL2, BCAT2, EREG, TNFRSF14, CXCL14, PSTPIP2, NBPF10, APOD, LBR, CXCL9, POLR2L, H1-0, AURKB, TOB1, UGCG, ANGPTL2, TTC38, CRIM1, DPYSL2, RECQL4, ABHD17A, SKIC2,
ZNF91, G0S2, ENPP1, BLTP1, AZGP1, ZBTB20, JAG2, GBE1, PIMREG, PNPLA6, PPP1R1A, SIKE1, CAPN1, DPT, NOTCH2, EHD2, ELAC2, LPCAT1, EFHC2, INTS1, PLCB3, SSBP2, PDLIM7, SCRIB, GHR,
RPA1, POLE, IDO1, CCL8, WDR18, SCGB1D2, CLUH, MBOAT2, ZWINT, PTPRN2, TSPAN5, ENG, FKBP1B, ESR1, RPIA, CACNA1A, GEMIN4, CERK, PMPCA, CD320, HADHA, VPS13A, GATAD2A, RBBP8

Decreased expression (250):
IFI27, ATF3, CDKN1A, HSPA1A, S100A10, RELB, MX1, CXCL8, GPRC5A, IFI16, TSPAN8, ISG20, LAMP3, KRT13, ABCG2, EIF2S3, CXCL5, TM4SF1, C1S, HSP90AA1, ANXA1, TNFAIP3, MYO1C, CXADR, LGALS3BP,
OAS1, TSC22D1, PSMB8, FOSL2, ISG15, ALDH5A1, MVP, SLC1A1, SPRR3, EGR2, GDI2, KYNU, LUM, IFIT1, C3, PLP1, TNFSF10, LAMC2, TUBB2B, RBKS, HSPB1, SLC2A1, POLDIP2, PRAME, HSPH1,
AQP3, SELL, SCEL, BHLHE41, HSP90B1, IRS2, TAGLN2, NEBL, ABHD4, STAT1, MCL1, CD55, CXCL2, KRT17, RETREG1, CEMIP, LXN, CSRP2, PSAP, HSPD1, LCP1, DCHS1, EIF5, IFI44L, LBH,
TCIM, IL32, RGCC, BIRC3, LY6D, GBP2, AIM2, SERPINB1, SP110, IL1RN, HSPB8, PMP2, FABP7, ELF1, PDE4B, TNFRSF10B, S100A7, RNF128, TRIM16, PRKCA, LRP4, CD99, SERPINB9, ZMAT3, KRT14,
MX2, B4GALT4, CHN1, ELL2, TUBB2A, ARHGEF3, LEF1, ADGRG2, TFAP2C, APOLD1, SHTN1, MYOF, THBS2, LAMB3, CADM1, IFIT3, ATOX1, TGFBI, ERBB3, AKR1B10, TIPARP, ODC1, MAGEA4, ABLIM1, OAS2,
L1CAM, CCR7, CDH1, PMEPA1, ETFB, IFI44, ROBO1, GNAS, LAMA3, PI3, LGALS13, RSL1D1, H2AC6, CREM, COL15A1, NCOA4, MAL, CHIC2, KLF6, CARMIL1, TNNC1, CASP7, CDC123, TRIM22, MTIF2,
MOCOS, HOXB7, SELE, DAXX, CSTB, RTCA, RBMS1, PABPC3, ADAMTS1, POPDC3, RBM47, KRT6A, DNAJA1, SIK1, NEDD9, NLRP2, BPHL, PERP, HERC6, CHST11, GLRX, ANOS1, PCBD1, SPRR1B, PTHLH,
TFF1, PIGP, GRB7, LMCD1, UFC1, CYP4B1, PLEK2, TBX3, SERINC5, OPTN, MOXD1, FHL2, MAP4K4, HOMER2, CHGB, CHI3L2, NELL2, TGM2, USP18, CLCA4, SLC7A11, ADAT1, MXRA5, MAGEA3, ADAM10,
PRNP, LPXN, CCT4, PRSS23, EGFL6, DNAJB2, FA2H, PTPRZ1, ATF6, P4HA2, EDN3, BAG3, CH25H, SLC2A3, CNPY3, IFIH1, NBR1, HLA-DRA, MAGEA1, CXCL13, ETHE1, CHPT1, BTG3, HSPA8, CD59,
CD93, HSP90AB1, PHF11, SLC22A4, RCAN1, XIC, TRIM38, GNA13, FXYD3, EIF2S2, PLSCR1, CCNG1, PMAIP1, ITGA3, FXYD5, S100B, RPP40, COPA, ODAM, DCTN4, CST1, COCH, MAP1LC3B, GAS7, NEU1

Link: https://ncbi.nlm.nih.gov/gene/590
